Set: CPC006 U937 6H-bx-795-10.0
Species: Homo sapiens
Database: Enrichr library LINCS L1000 Chem Pert
Set type: genes differentially expressed after treatment with a drug or compound
Resource: https://clue.io/

Up-regulated or higher (96):
ABHD6 ACHE ACO2 ACTL7B ADH5 ALDH6A1 ANXA11 APOA1 APOC4 APOD ASB4 ASGR2 ASH1L ATP2B1 ATP6V1E1 AURKA BICD1 BRCA2 C1QA C2CD2L CACNA2D2 CAPZA2 CASKIN2 CCKAR CCNC
CD36 CEP76 CGREF1 CIB2 CIZ1 CLIP1 CNDP2 CRB1 CRBN CUL9 CYP46A1 DCAF11 DHX9 DLK2 DNM1L DYNC1LI2 EIF1AX EIF3M EIF4G3 EPB41L2 EPS15 ERBIN ERLIN1 ESPN ESRRB
FBXL12 HLA-DOA IDUA IFT122 IFT81 INPP5B ITCH ITPKC KARS1 KLF3 KNL1 KRT4 MRPL24 NAP1L1 NEU2 NOX1 NPAS1 NRXN2 PGGHG PIP4K2C PKP3 PLCE1 PPP2R5D PXN RAB27A
RALBP1 SPATA6 SPATA7 STUM TBC1D1 TBXA2R TIMM44 TMEM144 TRIM13 UBAP2L ZNF783 ZNF787 ZNF79 ZNHIT2 ZNHIT3 ZNHIT6 ZSWIM1 ZWILCH ZWINT ZXDB ZXDC

Down-regulated or lower (123):
ABHD2 ACOT7 ADA ADAM23 AKR1C1 AKR7A3 ALPK3 ALX3 ANAPC5 ANXA11 AREG ARF1 ARL6IP4 ARNT ASF1B ATF5 ATG4B ATP2C1 ATXN7L1 BCLAF1 BHLHE40 BMP15 BNC1 BOP1 BSPRY
C3AR1 CA4 CABIN1 CBS CCL11 CD7 CDC42SE1 CDK10 CDK17 CENPC CEP290 CEP57 CHD7 CHMP6 CLEC1B CLTB CNOT3 CNOT8 COG7 COL4A3 CRYZL1 CSF2RA CSH1 CYP3A43 DDX18
DMP1 DPP6 DSCC1 DTNA DYNC1I1 ECEL1 EFEMP2 EML3 EPAS1 EPB41L2 EPB41L3 GABRA4 GAR1 GNAT1 H2BC8 HDAC6 HFE HSPH1 HTR3A HTR5A IFI44L IGHM IKBKE IL1B IL1R1
ITFG1 KAT7 KCNF1 LAMA3 LDLRAP1 LHCGR LIMK2 LPGAT1 MAP2K2 MEIS3P1 MELK MNAT1 MRPL19 MTMR7 NBR1 NCR3 NPM1 NQO2 NRAS NRG1 NRIP1 OSGIN1 PCM1 PCMT1 PIK3C3
PLOD3 PLXNA1 PPP1R17 PSMB10 RAI14 RFX1 RGS10 SESN1 SMARCC1 SMNDC1 SPINK2 TIAM1 TLR8 TMEM164 TMEM242 TMEM97 TRIB1 URI1 WSB1 XBP1 ZNF443 ZNF821 ZNF83
